Organism: Homo sapiens
Source: Enrichr library L1000 Kinase and GPCR Perturbations
Set type: genes differentially expressed after knockdown, knockout, mutation or overexpression of the named gene
Resource: https://clue.io/

Up-regulated or higher (300):
A4GNT, ABCC9, ACR, ACSL6, ACTR8, ADAM30, ADAMTS6, ADAMTS7, ADCYAP1R1, AGTR2, AIPL1, ALX3, AMOT, APC2, APOL2, ARFGEF2, ASMT, ATP10A, AVPR1A, AVPR2, B3GALT5, B9D2, BBS9, BCAN, BCL2,
BHLHE40, BRD7P3, BTN2A2, BTRC, C13ORF41, C5AR2, CABP5, CACFD1, CACNA1I, CACNG5, CALCOCO1, CBFA2T2, CBL, CCDC33, CCDC82, CDH20, CDK13, CDK20, CDK5R1, CEP250, CES1, CFAP410, CFAP46, CFAP74, CHRNG,
CLEC4E, CNNM2, CREBBP, CRHR1, CRX, CRYBA4, CSF2, CTAGE11P, CYP2B6, CYTH1, DAB1, DCLK2, DDX27, DGCR5, DGKB, DHRS7, DKFZP434C153, DKKL1, DLG4, DLGAP1, DNAH2, DNAI4, DNAJC13, DPYSL4, DRC11,
ECD, EFNA5, EMX1, ENGASE, ENY2, ETV1, F11, FBXL18, FBXO38, FBXW10B, FFAR3, FMO6P, FNBP4, FOXN3-AS2, FRAS1, GABRA3, GABRQ, GIPR, GLOD4, GLRA1, GOLGA8G, GPR12, GPR132, GPR75, GRIA3,
GRIN2B, GRIP2, GRK1, GUCY1A2, H2AC4, H2BC13, H2BC14, H2BC3, H3C1, H3C12, H3C6, H4C2, HBP1, HECW1, HIF1AN, HNRNPDL, HOXA11, HPCAL4, HRH4, HTR1E, IFNA10, IFNA21, IFT38, IL10, IL22,
IL23A, IL3, INHBC, KBTBD2, KCNA3, KCNC2, KCNJ5, KHDC4, KIAA0509, KIDINS220, KLHL18, KLHL21, KRT19P2, KRTAP5-9, KSR1, L3MBTL1, LARP7, LIM2, LINC00474, LINC00652, LINC01558, LINC02249, LOC100131510, LOC729164, LRP2BP,
LRRC40, LUZP4, MAPK4, MCPH1, MGAT3, MGAT5, MPPED1, MS4A5, MSI1, MSL3, MTHFD2, MTNAP1, MTNR1B, MTOR, MYO1A, NCBP3, NCOR1, NEUROG3, NFRKB, NMBR, NOS1AP, NOTCH1, NPAP1, NPEPL1, NPHP4,
NR1I2, NRL, NUDCD3, NYX, OPN1SW, OR10H2, OR10H3, OR10J1, OR11A1, OR12D3, OR1A2, OR1E1, OR1G1, OR2S2, OR3A1, OR3A3, OR6A2, OR7A17, OR7C2, PACC1, PACRG, PAPOLB, PCDH11Y, PCDHA10, PCDHGB5,
PCDHGC3, PDGFB, PDIA2, PDZD7, PGK2, PHF24, PIK3C3, PIWIL2, PKDREJ, PLSCR2, POFUT2, PPBPP2, PPIA, PRKACG, PRKX, PRM2, PRMT2, PROZ, PSD, PVT1, RAB7A, RAI1, RALGPS1, RARB, RBMXL2,
RBP3, RECQL5, RGS6, RPL19, RPS14, RTF1, RXRB, S100A6, SEC14L5, SENP3, SGF29, SGSM2, SHCBP1L, SHOX, SLC12A3, SLC19A4P, SLC25A14, SLC25A30, SLC2A4, SLC30A3, SLC6A16, SLC6A2, SLIT1, SLITRK2, SNAP23,
SOX4, SP3P, SPIN2A, SPTBN5, SSTR3, SSUH2, SSX5, STARD3, STK25, STK38, SYN3, SYT12, SYT13, TAF6L, TAS2R16, TAS2R3, TBX4, TCF20, TF, THRA, THRB, TIAM2, TIPARP, TMEM238L, TMEM50A,
TMEM8B, TNFRSF13B, TPT1, TRPV5, TSHZ2, TULP2, USP2, VPS41, WIPI2, WNT6, WRNIP1, XCR1, YY2, ZBP1, ZBTB40, ZC4H2, ZCCHC14, ZIM2, ZMIZ2, ZNF197, ZNF205-AS1, ZNF287, ZNF507, ZNF609, ZZEF1

Down-regulated or lower (300):
AAK1, ABCB11, ABCG4, ABO, ACHE, ACOXL, ADAM3A, ADARB2, ADRA1A, ALOXE3, ANAPC10, ANKRD34C, ANKRD36BP2, AP4S1, APOF, ARIH2, ARNT, ATP2B3, AUNIP, AURKA, AZGP1P1, BIRC5, BLTP3B, BMP8A, BPY2,
BTBD7, BUB1, CAPN10, CCAR2, CCDC57, CCDC85C, CCHCR1, CCL27, CCND3, CCNF, CD5L, CD80, CDC20, CDC25C, CDC6, CDCA3, CDT1, CDY1, CEP152, CHAF1A, CHAF1B, CHML, CHRNA10, CHRNB3, CHRNB4,
CIITA, CLOCK, CNGB3, CR1, CYP2A7P1, CYP3A43, CYSLTR1, DCAF17, DCAKD, DDR1-DT, DDX28, DDX51, DESI1, DHODH, DHX34, DMC1, DNPEP, DPF3, DRAP1, DUS4L, DYM, E2F1, EDDM3A, EIF5, EIF5A2,
ELAC1, ELOA2, ELOVL6, ERCC2, ERCC6L, FAABTP, FAM120C, FAM174C, FAM86C1P, FANCA, FARS2, FBXL8, FBXO22, FBXO4, FBXW4P1, FGD2, FGF8, FH, FOXD2, FOXE3, GADD45GIP1, GALR1, GAN, GARNL3, GCFC2,
GDNF, GEMIN2, GEMIN7, GFOD1, GH2, GINS2, GNL3LP1, GPC1, GTSE1, GYPE, H2AX, HAUS5, HBQ1, HEATR3, HES2, HEXA-AS1, HJURP, HLA-DRB4, HMG20B, HRAS, HS3ST3B1, HTR1D, HTT, IBTK, ICAM4,
ICMT, IFNA2, IFNA6, IFNA8, IFNAR2, INTS5, INVS, IRGC, ISG20L2, ITGAE, ITPK1, JMJD7, KAZALD1, KCNJ12, KIAA0586, KLHL1, KMT5A, KRI1, KRT35, KRT8P12, LAIR2, LGALS4, LINS1, LMTK2, LOC100130741,
LOC100134713, LOC1720, LOC647070, LPAL2, MAGIX, MAMLD1, MAN1A2, MAP7D3, MAPK13, MBL1P, MED20, MIA2, MLL4, MRPL12, MRPL20, MRPS16, MSH3, MSH6, MTNR1A, MTRF1L, MUSK, MYCBP, MYCNOS, MYEF2, NAA10,
NCAPG, NECTIN1, NEIL3, NELFA, NF2, NIN, NKX6-1, NOX3, NPAS1, NPHP1, NPY2R, NR2F6, NRF1, NSL1, NUDT21, NUDT7, OPRM1, OR7E87P, ORC5, OSM, OTUD7B, PACS2, PARP1, PCDHA2, PCDHB17P,
PCDHGA11, PDCD2, PDE11A, PHAF1, PKNOX1, PLA2G5, PLAA, PML, PMS2P2, PNKP, POLR2A, POLR2D, POLR2I, POLR2L, POP7, POU1F1, POU2F3, POU3F1, PPARD, PRDM13, PREX2, PRKAA2, PRKAG2, PSMD5, PUS1,
PWP1, PYCR1, QSER1, RAD51, RAD51B, RANBP1, RBMS2, RECQL4, RHBDD3, RHO, RNF31, RPA4, RPL13A, RPL30, RPLP0, RPS12, RPS15A, RPS18, RPS27, RPS3A, RPS6, RPSA, RREB1, RRP8, RTL10,
S100A5, SCGB1D2, SCN11A, SCNN1G, SDC1, SH3BP2, SHH, SLC25A21, SLC25A42, SLC35F2, SMAD5-AS1, SMIM14, SPACA1, SURF2, TAPT1, TBL1Y, TBL2, TBX1, TCHH, TEDAR, TES, TFDP3, THAP7, THOP1, TIGD6,
TIMELESS, TIMP1, TLX2, TMLHE, TP53AIP1, TRGV5, TRMT44, TRPC2, TRPC3, TSSC4, ULBP1, WDHD1, WNT8B, ZBTB3, ZC3H15, ZCCHC4, ZKSCAN5, ZNF142, ZNF324B, ZNF613, ZNF639, ZNF668, ZNRD2, ZPR1P1, ZSCAN12

Gene list: GPRC5C knockdown 96h HT29
